Organism: Homo sapiens
Source: Harmonizome dataset CM4AI KOLF21J CRISPRi Gene Perturbation Atlas
Set type: gene perturbation
Association: gene-gene perturbation associations by differential expression of gene A following perturbation of gene B
Measurement: gene expression by RNA-seq

Increased expression (281):
PCDHGA1, PDF, ANKRD55, SDS, CDH17, PAX8, SEMG1, ARL9, LRRN4CL, CLDN23, FGF18, MDGA1, ADAMTSL2, PROK2, EIF3CL, ZAN, ITPKA, ADAD2, SPAG16, CLDN16, OR13G1, LIPT2-AS1, INSL3, INHBA, IFT38,
ERFE, CYP26A1, CD38, COLEC10, OPLAH, C19orf18, GJB3, RFESD, RSPO3, NDST4, MAP3K7CL, GRIA2, SLC6A3, PAX7, ASPA, SPOCD1, CYB561D1, DSG3, EGFL6, ADGRE3, OR2B6, FAM180B, FOLR2, TRIM15, KLHL35,
ADIPOQ, KCNMB1, RFX6, HBZ, KRT77, B3GNT8, LGALS9, TMC2, MPP4, MYL7, FAM181B, ABCA4, CYP4A22, S100A2, STX7, GNAT3, KCNRG, C11orf87, CYP4F12, HLA-DPA1, TLK1, TDRD6, CPB2, C8orf74, PLK5,
OC90, SLC10A6, THSD8, OR2T8, ASB11, SLC2A2, SLC2A7, ADRB1, DOK7, GPR37L1, ZG16B, CDKN2A, TOPBP1, KCNT1, C1QTNF1, TCERG1L, PHF12, EXOC1L, CPNE8-AS1, CCDC194, C1orf202, CTXND1, H4C14, H3C14, TAFA3,
AJM1, DNAI7, CPHXL2, STING1, C1QL2, MYH15, NCSTN, TAS2R5, OVGP1, LRTM3, WEE2, GJA5, HRH1, SELPLG, NYAP2, MYO7A, GRHL3, DNAJC5G, ARHGDIG, ARHGDIB, GZMA, TACSTD2, ZIC4, MSX1, C3orf80,
POLR2J2, C4orf17, TLE6, PRB4, PCDHA7, CD300LG, ISM2, SLC6A4, DYTN, CYP2A6, TAS2R50, SLC7A9, HPX, SLC6A17, F2RL3, NPBWR1, CLEC4D, TRIM50, WNT7A, RRH, DHH, NANOGNB, CTAGE9, THTPA, ENDOU,
EBF3, GAL3ST2, CTF1, GLYATL3, GAGE10, SHOX2, MRLN, CNTF, KCNA6, DYDC1, UBQLNL, P2RX6, P2RX2, CYP2D6, LRRC25, MYADML2, NOTCH4, GFY, PCDHAC2, ADCY4, CASQ1, NPY2R, GOLGA8K, LRRC24, GALNTL5,
TCAP, SLC38A8, NOBOX, KLK15, SLC31A2, TTC16, SPATA9, KCNV1, ABCB1, ITGAM, RBM24, GDPD4, PRSS33, IP6K3, GPR61, ITGAD, IRX1, PIK3R6, FXYD4, TPH1, TMEM86A, CYP4B1, AQP1, ADRA1B, SCIN,
ST18, TGM6, PPP1R3G, DKK2, IL17B, SOX30, OPN1LW, CD3G, MMP10, C5orf46, NXF3, ADGRF1, AMER3, BPIFA3, CIDEA, SMYD1, LHX6, LEP, ERCC2, TBC1D26, FGF7, WAS, CALML6, PRR15L, BTBD16,
KLF9, GNAT2, RASSF6, ARL6, ARL15, SCARB1, TTC39B, MSANTD4, MRNIP, GPRIN3, ARHGEF11, NUDT1, ARSB, BTN2A2, TRDN, ETFBKMT, PPM1K, ODAD4, TLCD2, RAB9B, TRPM2, SACK1E, OSTF1, MAMDC4, IRX3,
ENKUR, CD160, DPF3, GMNC, CDKN2AIP, CCDC149, SPATA16, VRTN, VCAN, CTNNA1, STUB1, TMEM37, KIN, STAT4, MRPL33, GNB1, MIPOL1, RNF220, CTNNBL1, CDKL3, GLUL, SMARCB1, EFHC2, H2BC15, PLIN2,
GLRX5, LYRM7, KRIT1, FAAH2, ADPRS, PTCH2

Decreased expression (113):
- TMEM100 (transmembrane protein 100)
- CCDC22 (CCC complex scaffolding subunit CCDC22)
- SPACA9 (sperm acrosome associated 9)
- ETV2 (ETS variant transcription factor 2)
- ITIH4 (inter-alpha-trypsin inhibitor heavy chain 4)
- ANKRD44 (ankyrin repeat domain 44)
- DNAH11 (dynein axonemal heavy chain 11)
- CMSS1 (cms1 ribosomal small subunit homolog)
- HRK (harakiri, BCL2 interacting protein)
- TMEM184B (transmembrane protein 184B)
- RBP5 (retinol binding protein 5)
- IL18BP (interleukin 18 binding protein)
- TRAF3IP3 (TRAF3 interacting protein 3)
- CACNA2D4 (calcium voltage-gated channel auxiliary subunit alpha2delta 4)
- RPRD1A (regulation of nuclear pre-mRNA domain containing 1A)
- ZNF730 (zinc finger protein 730)
- STOML1 (stomatin like 1)
- SEC24A (SEC24 homolog A, COPII component)
- MARF1 (meiosis regulator and mRNA stability factor 1)
- STYXL2 (serine/threonine/tyrosine interacting like 2)
- PCLAF (PCNA clamp associated factor)
- MYH2 (myosin heavy chain 2)
- LAMA4 (laminin subunit alpha 4)
- TNS1-AS1 (TNS1 antisense RNA 1)
- RBM46 (RNA binding motif protein 46)
- FAM186A (family with sequence similarity 186 member A)
- EID3 (EP300 interacting inhibitor of differentiation 3)
- BBS5 (Bardet-Biedl syndrome 5)
- MBD5 (methyl-CpG binding domain protein 5)
- ARL5A (ARF like GTPase 5A)
- ATP6V0E2 (ATPase H+ transporting V0 subunit e2)
- C8orf48 (chromosome 8 open reading frame 48)
- ERP29 (endoplasmic reticulum protein 29)
- SKP2 (S-phase kinase associated protein 2)
- ABHD6 (abhydrolase domain containing 6, acylglycerol lipase)
- FLRT3 (fibronectin leucine rich transmembrane protein 3)
- ETNPPL (ethanolamine-phosphate phospho-lyase)
- DCLK1 (doublecortin like kinase 1)
- PEX5L (peroxisomal biogenesis factor 5 like)
- FBP2 (fructose-bisphosphatase 2)
- GABRR1 (gamma-aminobutyric acid type A receptor subunit rho1)
- TMEM130 (transmembrane protein 130)
- KLK14 (kallikrein related peptidase 14)
- CNGB3 (cyclic nucleotide gated channel subunit beta 3)
- TUBA8 (tubulin alpha 8)
- CAMK2A (calcium/calmodulin dependent protein kinase II alpha)
- PSMB4 (proteasome 20S subunit beta 4)
- CHST3 (carbohydrate sulfotransferase 3)
- HYLS1 (HYLS1 centriolar and ciliogenesis associated)
- FAM156A (family with sequence similarity 156 member A)
- ADPRH (ADP-ribosylarginine hydrolase)
- POLR3B (RNA polymerase III subunit B)
- TMEM38A (transmembrane protein 38A)
- HTR1D (5-hydroxytryptamine receptor 1D)
- STK4 (serine/threonine kinase 4)
- CLPB (ClpB family mitochondrial disaggregase)
- SH2B3 (SH2B adaptor protein 3)
- MARCHF3 (membrane associated ring-CH-type finger 3)
- NICN1 (nicolin 1, tubulin polyglutamylase complex subunit)
- PPIC (peptidylprolyl isomerase C)
- ENTR1 (endosome associated trafficking regulator 1)
- TOMM34 (translocase of outer mitochondrial membrane 34)
- LSM7 (LSM7 homolog, U6 small nuclear RNA and mRNA degradation associated)
- DDX39A (DExD-box helicase 39A)
- WASHC2A (WASH complex subunit 2A)
- C1orf216 (chromosome 1 open reading frame 216)
- GABRA2 (gamma-aminobutyric acid type A receptor subunit alpha2)
- LMO7 (LIM domain 7)
- ZNF850 (zinc finger protein 850)
- HECW2 (HECT, C2 and WW domain containing E3 ubiquitin protein ligase 2)
- OXLD1 (oxidoreductase like domain containing 1)
- ZDHHC20 (zDHHC palmitoyltransferase 20)
- TOR2A (torsin family 2 member A)
- KCTD16 (potassium channel tetramerization domain containing 16)
- CLDN1 (claudin 1)
- HEPHL1 (hephaestin like 1)
- RPGRIP1 (RPGR interacting protein 1)
- LIPT2 (lipoyl(octanoyl) transferase 2)
- USP34 (ubiquitin specific peptidase 34)
- VASP (vasodilator stimulated phosphoprotein)
- ZNF681 (zinc finger protein 681)
- PUS7 (pseudouridine synthase 7)
- CYFIP2 (cytoplasmic FMR1 interacting protein 2)
- MRPL43 (mitochondrial ribosomal protein L43)
- TRAPPC5 (trafficking protein particle complex subunit 5)
- CXCL6 (C-X-C motif chemokine ligand 6)
- PPM1G (protein phosphatase, Mg2+/Mn2+ dependent 1G)
- FBXO3 (F-box protein 3)
- ATR (ATR checkpoint kinase)
- LAMP1 (lysosome associated membrane protein 1)
- CYB5A (cytochrome b5 type A)
- TTF2 (transcription termination factor 2)
- SART1 (spliceosome associated factor 1, recruiter of U4/U6.U5 tri-snRNP)
- RASIP1 (Ras interacting protein 1)
- ATP1B2 (ATPase Na+/K+ transporting subunit beta 2)
- FBXL4 (F-box and leucine rich repeat protein 4)
- SETBP1 (SET binding protein 1)
- PTRHD1 (peptidyl-tRNA hydrolase domain containing 1)
- NFX1 (nuclear transcription factor, X-box binding 1)
- KLHL42 (kelch like family member 42)
- EMILIN2 (elastin microfibril interfacer 2)
- NALCN (sodium leak channel, non-selective)
- LMOD1 (leiomodin 1)
- TECR (trans-2,3-enoyl-CoA reductase)
- ALG12 (ALG12 alpha-1,6-mannosyltransferase)
- ARHGAP35 (Rho GTPase activating protein 35)
- KCNK13 (potassium two pore domain channel subfamily K member 13)
- EFCAB5 (EF-hand calcium binding domain 5)
- PCMTD2 (protein-L-isoaspartate (D-aspartate) O-methyltransferase domain containing 2)
- KCTD11 (potassium channel tetramerization domain containing 11)
- PDZD7 (PDZ domain containing 7)
- GAS2L1 (growth arrest specific 2 like 1)
- CAMLG (calcium modulating ligand)

Gene list: PLOD2
procollagen-lysine, 2-oxoglutarate 5-dioxygenase 2. The protein encoded by this gene is a membrane-bound homodimeric enzyme that is localized to the cisternae of the rough endoplasmic reticulum. The enzyme (cofactors iron and ascorbate) catalyzes the hydroxylation of lysyl residues in collagen-like peptides. The resultant hydroxylysyl groups are attachment sites for carbohydrates in collagen and thus are critical for the stability of intermolecular crosslinks. Some patients with Ehlers-Danlos syndrome type VIB have deficiencies in lysyl hydroxylase activity. Mutations in the coding region of this gene are associated with Bruck syndrome. Alternative splicing results in multiple transcript variants encoding different isoforms. [provided by RefSeq, Jul 2008] (NCBI Entrez Gene Database, 5352)
